LJP006 HEPG2 24H-HG-6-64-01-0.12
Homo sapiens, Enrichr library LINCS L1000 Chem Pert

Set type: genes differentially expressed after treatment with a drug or compound
Resource: https://clue.io/

Up-regulated or higher (63):
- AARS1 (alanyl-tRNA synthetase 1)
- AQP3 (aquaporin 3 (Gill blood group))
- ARHGEF2 (Rho/Rac guanine nucleotide exchange factor 2)
- ARMCX6 (armadillo repeat containing X-linked 6)
- ASNS (asparagine synthetase (glutamine-hydrolyzing))
- ATF4 (activating transcription factor 4)
- AXL (AXL receptor tyrosine kinase)
- BASP1 (brain abundant membrane attached signal protein 1)
- BBX (BBX high mobility group box domain containing)
- CCNI (cyclin I)
- CXCL13 (C-X-C motif chemokine ligand 13)
- CXCL9 (C-X-C motif chemokine ligand 9)
- CYP4B1 (cytochrome P450 family 4 subfamily B member 1)
- DDIT4 (DNA damage inducible transcript 4)
- DDX3Y (DEAD-box helicase 3 Y-linked)
- DNAJC12 (DnaJ heat shock protein family (Hsp40) member C12)
- DOCK4 (dedicator of cytokinesis 4)
- EIF1AY (eukaryotic translation initiation factor 1A Y-linked)
- EIF4EBP1 (eukaryotic translation initiation factor 4E binding protein 1)
- ELL2 (elongation factor for RNA polymerase II 2)
- ERBB3 (erb-b2 receptor tyrosine kinase 3)
- FBN2 (fibrillin 2)
- FGA (fibrinogen alpha chain)
- HIPK2 (homeodomain interacting protein kinase 2)
- IFITM1 (interferon induced transmembrane protein 1)
- IL6ST (interleukin 6 cytokine family signal transducer)
- ITM2A (integral membrane protein 2A)
- ITPR3 (inositol 1,4,5-trisphosphate receptor type 3)
- KRT18 (keratin 18)
- LAMB3 (laminin subunit beta 3)
- LCN2 (lipocalin 2)
- LDOC1 (LDOC1 regulator of NFKB signaling)
- MMP9 (matrix metallopeptidase 9)
- MT1G (metallothionein 1G)
- MT1H (metallothionein 1H)
- MT1HL1 (metallothionein 1H like 1)
- MTHFD2 (methylenetetrahydrofolate dehydrogenase (NADP+ dependent) 2, methenyltetrahydrofolate cyclohydrolase)
- MYO10 (myosin X)
- PCK2 (phosphoenolpyruvate carboxykinase 2, mitochondrial)
- PDE4D (phosphodiesterase 4D)
- PHGDH (phosphoglycerate dehydrogenase)
- PSAT1 (phosphoserine aminotransferase 1)
- RPS11 (ribosomal protein S11)
- SELENOP (selenoprotein P)
- SHMT2 (serine hydroxymethyltransferase 2)
- SIK1 (salt inducible kinase 1)
- SIRT3 (sirtuin 3)
- SLC16A4 (solute carrier family 16 member 4)
- SLC1A1 (solute carrier family 1 member 1)
- SLC3A2 (solute carrier family 3 member 2)
- SLC7A1 (solute carrier family 7 member 1)
- SLC7A11 (solute carrier family 7 member 11)
- SNHG14 (small nucleolar RNA host gene 14)
- STEAP1 (STEAP family member 1)
- TARS1 (threonyl-tRNA synthetase 1)
- TCF12 (transcription factor 12)
- TFPI (tissue factor pathway inhibitor)
- TGFA (transforming growth factor alpha)
- TM4SF1 (transmembrane 4 L six family member 1)
- TUSC3 (tumor suppressor candidate 3)
- UGDH (UDP-glucose 6-dehydrogenase)
- XPOT (exportin for tRNA)
- YARS1 (tyrosyl-tRNA synthetase 1)

Down-regulated or lower (51):
- PRDX2 (peroxiredoxin 2)
- VCAN (versican)
- EFEMP1 (EGF-like fibulin extracellular matrix protein 1)
- MYBL1 (MYB proto-oncogene like 1)
- PEA15 (proliferation and apoptosis adaptor protein 15)
- GAL (galanin and GMAP prepropeptide)
- LMNB1 (lamin B1)
- HILPDA (hypoxia inducible lipid droplet associated)
- SFRP4 (secreted frizzled related protein 4)
- VCAM1 (vascular cell adhesion molecule 1)
- ASPN (asporin)
- GCH1 (GTP cyclohydrolase 1)
- FABP4 (fatty acid binding protein 4)
- EPB41L4B (erythrocyte membrane protein band 4.1 like 4B)
- IGFBP5 (insulin like growth factor binding protein 5)
- CA2 (carbonic anhydrase 2)
- CXCL12 (C-X-C motif chemokine ligand 12)
- LAMP5 (lysosome associated membrane protein 5)
- CD24 (CD24 molecule)
- DACT1 (dishevelled binding antagonist of beta catenin 1)
- SPINK2 (serine peptidase inhibitor Kazal type 2)
- CD36 (CD36 molecule (CD36 blood group))
- COL15A1 (collagen type XV alpha 1 chain)
- MGP (matrix Gla protein)
- SCD (stearoyl-CoA desaturase)
- POGLUT2 (protein O-glucosyltransferase 2)
- TMSB15A (thymosin beta 15A)
- SLC6A8 (solute carrier family 6 member 8)
- ADH1B (alcohol dehydrogenase 1B (class I), beta polypeptide)
- KIF20A (kinesin family member 20A)
- IL32 (interleukin 32)
- F13A1 (coagulation factor XIII A chain)
- TRIM2 (tripartite motif containing 2)
- ACTG2 (actin gamma 2, smooth muscle)
- MFAP5 (microfibril associated protein 5)
- SNX11 (sorting nexin 11)
- DBI (diazepam binding inhibitor, acyl-CoA binding protein)
- RND3 (Rho family GTPase 3)
- MYLK (myosin light chain kinase)
- POSTN (periostin)
- HMGCR (3-hydroxy-3-methylglutaryl-CoA reductase)
- HBB (hemoglobin subunit beta)
- HOPX (HOP homeobox)
- CCNF (cyclin F)
- MFAP2 (microfibril associated protein 2)
- LUM (lumican)
- RRM2 (ribonucleotide reductase regulatory subunit M2)
- COL5A2 (collagen type V alpha 2 chain)
- FKBP1B (FKBP prolyl isomerase 1B)
- TYRP1 (tyrosinase related protein 1)
- GPRC5B (G protein-coupled receptor class C group 5 member B)
